Gene list: Benzyl Acetate-1868 mg/kg in CMC-Rat-Kidney-1d
Species: Rattus norvegicus
Database: Enrichr library DrugMatrix
Set type: genes differentially expressed in rat or human cells and tissues after a compound
Resource: https://ntp.niehs.nih.gov/drugmatrix/

Up-regulated or higher (306):
Pfdn2, Chpt1, Tob2, Plekhb2, Sypl1, Slc38a2, Cth, Ccn2, Lyplal1, Rpl10, Fos, Hrg, Rrad, Kcna2, Pgap6, Rarres2, Sult1c2a, Dusp8, Psma2, Dlc1, Bgn, Cyp2e1, LOC120102456, Rps17, Tsc22d1,
Tgif1, Zfp36l1, Gsta2, Ripk4, Tpt1, Nfe2l2, Egr1, Rpl29, Rpl6, Ppfia4, Cndp1, Perp, Txnip, Dnajb9, Egr2, Usp2, Crym, Zfp354a, Gatm, Apcs, Rassf1, Lrpap1, Galnt2, Cxcl10, Atp1b1,
UGT1A6, Dusp5, Cp, Id1, Ndufb7, Galnt11, Clta, Sarnp, Slc6a18, Mag, Rrp7a, Ftcd, Tmem252, Ggh, Itprid2, Per1, Ldhb, Spp2, Clk4, Cxcl11, Ifrd1, B3GNT1, Junb, Rdh16, Fgl2,
Cdo1, Ppp1r1b, Sdhd, Tst, Ppargc1a, Herpud1, Bhlhe40, Hmga2, Pigr, Gem, Tsc22d3, Dusp2, Hnrnpa1, Hacl1, Fam107b, Nlgn2, Canx, Slc22a5, Khk, Hif1a, Ackr3, Popdc2, Mif, Ier2, S100b,
Cisd3, Mrpl43, Smad5, H1f0, Peli1, Ndufs7, Anxa5, Trak1, Srxn1, Emc3, Hopx, RT1-Da, Gabarap, Rin2, Tff3, Mmp2, Ppcs, Osgin1, Manf, Rpsa, Cisd1, Akr7a3, F3, Shmt2, Rps6,
Palm2akap2, Pts, Ciapin1, Agxt2, Txn1, Esam, Ifngr1, Sod2, Atf3, Anp32a, Pyroxd2, Slc25a25, Ppp2ca, Ndel1, Fdft1, Araf, Clp1, Pck1, Adora3, Tacr1, Ube2b, Cyb5a, Sertad1, Pnrc1, Cdv3l1,
Pgam1, Stat3, Rps8, Psmc1, Bach1, Gja1, Rps20, Chdh, Gldc, Cd63, Elovl1, Ppp1r15a, Acp2, Msmo1, Btg2, G0s2, Sik1, Cldn3, Cldn7, Gstp1, Fam20c, Tnfrsf12a, Abtb2, Itgb1, Tomm20,
Acaa1b, Gpm6a, Cryz, Mrps5, Apoe, Gstm1, Slc20a1, Ntmt1, Etnk1, Tpm4, Idh3g, Dpp7, Rbm8a, Pabir1, G6pc1, Aifm1, Eif4a1, Acta2, Ccnl1, Gadd45a, Hspa8, Chd1l, Rnf181, Slc13a2, Nr1h4,
Zbtb7a, Dmgdh, Vdac3, Nr0b2, Tmbim6, Snx5, RGD1565157, Ak4, Ergic1, Cxcl12, Coprs, Rnps1, Fmo3, Slc25a10, Enpep, Kiaa1191, Gclc, Umod, Rad23b, Mapk6, Pgrmc1, Vegfa, Pecr, Uqcrh, Vps25,
Irf2bpl, Klf4, Crb3, Upb1, Ugp2, Fth1, Pdk2, Spsb1, Mcl1, Baiap2, Sar1b, Depp1, Tmed9, Gclm, Acaa2, Arfgap3, Ostf1, Rhoa, Fhl2, Slc38a3, Pex13, Aadat, Slc6a13, Vmp1, Bhlhe41,
Adamts1, Eci3, Src, Cyb5b, Mgp, Adh1c, Cebpd, Nme2, Stradb, Klf9, Dstn, Eps8, Hspa5, Ivns1abp, Slc25a33, Epcam, Rps3a, Ephx2, C1qc, Cnn3, Mrps35, LOC103690178, Rfk, Klf6, Tmlhe,
Cd74, RT1-DMb, Napa, Sumo3, Sert1, Cryab, Zfp36, Gnmt, Vps51, Plau, Ankrd37, Crem, Tpm2, Fads1, Il33, RGD1561181, Ephx1, LOC302085, Cyp4a8, Timm8a1, Fhl1, Pxmp4, LOC685548, Hdip1, Decr1,
Ehhadh, Glul, Csrp1, Nat8f3, Jun, Zfp36l2

Down-regulated or lower (294):
Abca2, Abcc4, Abhd14b, Acadm, Acat1, Acsm2, Acss2, Actr10, Afg3l2, Akr1a1, Akr1b1, Akt1, Alas2, Aldh6a1, Anapc11, Ankmy2, Ankrd10, Ankrd13c, Anpep, Apoo, Arhgef18, Atp5f1a, Atp5f1d, Atp5mc1, Atp5mc3,
Atp5po, Atp6ap2, Atp6v0b, Atp6v1a, Atrnl1, Bckdhb, Bckdk, Bkgd, Bmal1, Bnip3l, Bri3, Bsg, Btbd1, Btf3, C18h18orf32, Calm2, Calm3, Calml4, Camk2n1, Cavin3, Ccdc47, Ccni, Ccnt2, Cdc42, Cdh1,
Cela1, Cggbp1, Ciao2a, Cic, Cltrn, Cmpk1, Cnppd1, Cog2, Col4a1, Comt, Cops9, Cox7a2l, Cox7b, Creld2, Cstb, Ctbp1, Ctdsp1, Ctnnal1, Ctsh, Cxxc5, Cycs, Ddc, Defb1, Dennd5a, Dhtkd1,
Diaph1, Dio1, Dnaaf9, Dnpep, Dpp4, Dram2, Dusp7, Dync1li2, Eef2, Egln1, Ehd4, Eif4g2, Eif5, Esd, Espn, Ethe1, Faap24, Fahd1, Fam120a, Fbln5, Fbp1, Fem1b, Fmo1, Fn3k, Fuom,
Furin, Fxyd2, Gfm1, Glmp, Gnb1, Gng13, Gpr21, Gpx3, Grhpr, Grpel1, Gspt1, Gsta3, Gstt3, Hao2, Hexa, HIAT1, Hipk1, Hpgd, Hsbp1, Hsd11b2, Hspa4, Hspe1, Iah1, Ibsp, Igfbp5,
Igsf11, Ip6k1, Ipo7, Kank1, Klc1, Krt7, Lactb2, Lamp1, Lamtor1, Ldha, LOC690109, Lrp2, Ltbp4, Lyz2, Maf, Maf1, Maged2, Mal2, Manba, Map4k3, Marchf6, Marcks, Me1, Med20, Mgat4b,
Mpc1, Mpnd, Mrpl28, Mrpl42, Mrpl53, Mrps12, Mrps23, Mrps33, Mrps7, Mtarc2, Mtmr11, Mxd4, Ndrg1, Ndufa5, Ndufb11, Ndufb5, Ndufb8, Nek7, Nek9, Nit1, Nrep, Nudt16l1, Nudt4, Oplah, Pacsin2,
Pah, Pan3, Park7, Parp16, Pcbp1, Pccb, Pdcd7, Pdia3, Phb2, Pitrm1, Pkig, Pklr, Plbd2, Plcg1, Plekha1, Plpp2, Pmpca, Ppp1r18, Prc1, Prkd3, Prodh2, Prph, Psma1, Psmb3, Psmd11,
Psme4, Psph, Ptcd3, PTHR1, Ptpn11, Pttg1ip, Rab11a, Rab29, Rab5if, Ran, Ranbp1, Rbbp7, Rere, Retsat, RGD1564906, Rhot1, Rmnd5a, Rnf10, Rpl12, Rpl23, Rps11, Rps19, Rtl8a, S100a4, Sae1,
Scnm1, Sdcbp, Sdhb, Selenof, Selenop, Sephs1, Serp1, Sfrp2, Sft2d1, Sft2d2, Slc16a1, Slc19a1, Slc22a1, Slc22a18, Slc39a8, Slc3a1, Snw1, Snx3, Sod1, Son, Sostdc1, Sox18, Sparc, Spcs3, Srrm2,
Srsf5, St3gal6, Stk10, Stmn1, Stmp1, Stt3b, Swi5, Tardbp, Tbca, Tcp1, Terf2, Tgm2, Tgoln2, Thada, Tm9sf2, Tmed7, Tmem147, Tmem14c, Tmem183a, Tmem256, Tmem80, Tmpo, Tnfsf12, Tns1, Tram1,
Trim28, Trim35, Tubb4b, Tubb5, Uba2, Ubl3, Ubqln4, Ucp1, Uhrf2, Uso1, Vdac2, Vdr, Washc3, Wdr77, Xylb, Ybx3, Ywhah, Zfand6, Zfx
